GSE104022 3 V 0 TAMOXIFEN MOUSE
Mus musculus, Enrichr library RummaGEO DrugPerturbations 2025

Study: GSE104022
Set type: genes differentially expressed after treatment with a drug or compound
Resource: https://rummageo.com/

Up-regulated or higher (294):
Lrrc15, Bzw1, Pde12, Kif14, Derl2, Sec23b, Slc16a13, Asprv1, Wdr43, Padi3, Fxyd4, Fabp7, Naa25, Psmd2, Pla2g4d, Tmigd1, Cpa4, Cct3, Rars1, Cyp51, Crabp2, Nbeal2, Utp20, Adamts17, Calr,
Bop1, Eaf1, Rrn3, Aldh1a2, Sprr1b, Cep55, Rexo2, Junb, Impa1, Hnrnpll, Tmem33, Aqp3, Emc3, Cks2, Gmppb, Ovol1, Casp14, Abcf2, Mal2, Cd24a, Ak2, Pigx, Ccnb1ip1, Dnaja1, Rangap1,
Slc5a8, Elovl3, Snrpa1, Lipg, Eif4e, Pitx3, Wfdc12, Hspa4, Atg2b, Pinx1, Bcl2l15, Kif26b, Fabp5, Klk13, Cdhr1, Nkpd1, Letm1, Ankrd63, Hsp90b1, Igf2bp2, Tuba8, Tpx2, Slc7a5, Nfkbiz, Sult4a1,
Klk8, Tgm1, Rptn, Aars1, Tmem51, Hopx, Yars1, Nppb, Gpkow, Socs5, Spon2, Krt16, Nek2, Klk9, Slc34a2, Srxn1, Uck2, Kcne1, Sult2b1, Sec11a, Krt73, Areg, Fbxo44, Cnfn, Gck,
Kdm5c, Tgm6, Psors1c2, Ppme1, Btg2, Igsf3, Postn, Prep, Chga, Sfpq, Nat10, Tfdp1, Il36g, Slc16a1, Kctd11, Hbegf, Padi1, Duoxa1, Ube2n, Rrs1, Duox1, Cemip, Chmp1b, P4ha3, Krt6b,
Prelid3b, Rbm15b, Lmnb1, Il36b, Prr11, Elovl6, Atp12a, Gart, Ston2, Abce1, Hirip3, Mtf1, Hsph1, Ect2, Nrk, Klk7, Dhx29, Clstn3, Rmdn3, Ppm1g, Crnn, CMTM2, Dsn1, Depdc1a, Faah,
Mxd1, Noc3l, Slc5a1, Olah, Rnf128, Nherf1, Tnfrsf12a, Rad23b, Morf4l2, Metap1, Sdcbp2, Calhm4, Ephb2, Desi1, Il36rn, Mis12, Ak4, Ppa1, Nsun2, Sec63, Prok2, Lypd3, Spink7, Mrpl20, Cacybp,
Tmem50b, Enah, Rrp12, Nabp1, Bnc1, Uba1, Ammecr1, Reep6, Ptges, Utp18, Krt6a, Slc26a9, Jpt2, Birc5, Kif11, Mapkap1, Ankrd53, Ugcg, Psmd12, Ddx39a, Atp13a4, Pitpnm3, Amn, Ppfia1, Cxcr2,
Tedc1, Ncbp1, Nme7, Ivl, Pcdh1, Fam3d, Pnpla1, Heatr1, Golt1b, Grhl3, Slc20a1, Plk3, Epn3, Ruvbl1, Pbdc1, Kif15, Pla2g4b, Ncapg, Tubb2a, Gjb2, Slc7a1, Mix23, Epgn, Kdm2a, Tubb3,
Atp2a2, Sdr42e1, Tcf23, Rwdd4a, Syt8, Nolc1, Il1a, Mybbp1a, Shcbp1, Pdia6, Ankk1, Gspt1, Ephx3, Cdca5, Pla2g4e, Ccdc187, Otub2, Mak16, Adgrg7, Trex2, Bub1, Agpat3, Tnc, Dera, Afg2a,
Dusp5, Btg3, Aldh1a3, Shf, Dnajc11, Creld2, Gjb6, Akr1e1, Rrp1b, Tac4, Sptlc1, Xpo5, Psmd11, Ddx21, Galnt3, Acp7, Slc22a2, Zdhhc5, Hyou1, Pbk, Rsl1d1, Kpnb1, Capn12, Ceacam19, Mpzl2,
Endou, Lap3, Idi1, Eif2s1, Pla2g2f, Smarca4, Acot7, Riox1, Stip1, Ippk, Flg, Smpd1, Prc1, Ska1, Manf, Cks1b, Rcc1, Thop1, Nrg1

Down-regulated or lower (102):
Rab11fip2 Use1 Cyp4v3 Inpp5k Tmem63a Dmap1 Ints6l Actr3b Apbb1 Mindy1 Tcta Prkra Grem1 Mms19 ZNF3 Ccdc28b AW554918 Tfdp2 Cln6 Elmod3 Tmem59l Snx21 Kxd1 Cdh13 Micu1
Lrrc61 Zfp652 Ccdc3 Ankrd29 Ackr4 Cd7 Prkcb Tmem59 Cd46 Trim66 Ezh1 Ccdc73 Zfp318 Pcbp2 Adck2 Cdip1 Araf Mif4gd Fn3k Cds2 Tprg1l Hsdl1 Rasd2 Primpol Elac1
Cited2 Pou6f1 Sfi1 Ttc5 Sqor Pts Ddhd2 Sord Tmbim1 Crebrf Sptbn5 Cstpp1 Cbx7 Lancl1 E4f1 Zfand1 Sik1 Paqr5 Zer1 Gpr19 Ddrgk1 Appl2 Mdm4 Thnsl2 Ptpdc1
Ago4 Galnt15 Pik3ip1 Tmem220 Slc43a1 Smim14 Ctdsp2 Srgap2 Selenoo Map2k7 Phactr2 Ptgdr Ascc1 Ppcdc Clcn6 Nprl3 Fbxo32 Dguok Ankrd46 Mad2l2 Kctd6 Aldh3a1 Ncam2 Itm2b Pot1a
Dync2h1 Tbc1d23
